CPC011 PC3 24H-irbesartan-10.0
Homo sapiens, Enrichr library LINCS L1000 Chem Pert

Set type: genes differentially expressed after treatment with a drug or compound
Resource: https://clue.io/

Up-regulated or higher (111):
- BHMT2 (betaine--homocysteine S-methyltransferase 2)
- GDF10 (growth differentiation factor 10)
- BRCA2 (BRCA2 DNA repair associated)
- ATXN1 (ataxin 1)
- AK1 (adenylate kinase 1)
- ADRA1A (adrenoceptor alpha 1A)
- BBS4 (Bardet-Biedl syndrome 4)
- CAPG (capping actin protein, gelsolin like)
- PGRMC1 (progesterone receptor membrane component 1)
- CACFD1 (calcium channel flower domain containing 1)
- APOE (apolipoprotein E)
- AP1M2 (adaptor related protein complex 1 subunit mu 2)
- C11orf71 (chromosome 11 open reading frame 71)
- RGS5 (regulator of G protein signaling 5)
- HNRNPH2 (heterogeneous nuclear ribonucleoprotein H2)
- HEBP1 (heme binding protein 1)
- RECK (reversion inducing cysteine rich protein with kazal motifs)
- SPICE1 (spindle and centriole associated protein 1)
- NFKBIA (NFKB inhibitor alpha)
- COL16A1 (collagen type XVI alpha 1 chain)
- CREB3L1 (cAMP responsive element binding protein 3 like 1)
- CYP4B1 (cytochrome P450 family 4 subfamily B member 1)
- ANO1 (anoctamin 1)
- NOP14-AS1 (NOP14 antisense RNA 1)
- FAM234B (family with sequence similarity 234 member B)
- ATF4 (activating transcription factor 4)
- ENDOU (endonuclease, poly(U) specific)
- LHCGR (luteinizing hormone/choriogonadotropin receptor)
- LAMA3 (laminin subunit alpha 3)
- GTF2E2 (general transcription factor IIE subunit 2)
- RPL18 (ribosomal protein L18)
- ASH1L (ASH1 like histone lysine methyltransferase)
- VPS50 (VPS50 subunit of EARP/GARPII complex)
- TBC1D9B (TBC1 domain family member 9B)
- HES1 (hes family bHLH transcription factor 1)
- DYRK1B (dual specificity tyrosine phosphorylation regulated kinase 1B)
- CDC42 (cell division cycle 42)
- C2CD2L (C2CD2 like)
- BTF3P11 (basic transcription factor 3 pseudogene 11)
- FBXO9 (F-box protein 9)
- TRIM23 (tripartite motif containing 23)
- PLEKHH3 (pleckstrin homology, MyTH4 and FERM domain containing H3)
- ASGR2 (asialoglycoprotein receptor 2)
- KRT5 (keratin 5)
- APBB2 (amyloid beta precursor protein binding family B member 2)
- KRT10 (keratin 10)
- TAF1A (TATA-box binding protein associated factor, RNA polymerase I subunit A)
- FAM163A (family with sequence similarity 163 member A)
- PRCP (prolylcarboxypeptidase)
- RAD50 (RAD50 double strand break repair protein)
- ACOX3 (acyl-CoA oxidase 3, pristanoyl)
- REEP4 (receptor accessory protein 4)
- SEC61A2 (SEC61 translocon subunit alpha 2)
- ALCAM (activated leukocyte cell adhesion molecule)
- GOLGA1 (golgin A1)
- TCP11L1 (t-complex 11 like 1)
- RNH1 (ribonuclease/angiogenin inhibitor 1)
- GADD45A (growth arrest and DNA damage inducible alpha)
- ATG9A (autophagy related 9A)
- DCSTAMP (dendrocyte expressed seven transmembrane protein)
- ANKRA2 (ankyrin repeat family A member 2)
- ARL4D (ARF like GTPase 4D)
- CILP (cartilage intermediate layer protein)
- ATP5MJ (ATP synthase membrane subunit j)
- THAP12 (THAP domain containing 12)
- TP53BP1 (tumor protein p53 binding protein 1)
- NUCB1 (nucleobindin 1)
- BTD (biotinidase)
- PSMG1 (proteasome assembly chaperone 1)
- DBH (dopamine beta-hydroxylase)
- CFLAR (CASP8 and FADD like apoptosis regulator)
- ALOX5AP (arachidonate 5-lipoxygenase activating protein)
- ACAT1 (acetyl-CoA acetyltransferase 1)
- IL16 (interleukin 16)
- ABCF3 (ATP binding cassette subfamily F member 3)
- RBM6 (RNA binding motif protein 6)
- NUP188 (nucleoporin 188)
- HSPA13 (heat shock protein family A (Hsp70) member 13)
- SNTB2 (syntrophin beta 2)
- ERBB3 (erb-b2 receptor tyrosine kinase 3)
- RSU1 (Ras suppressor protein 1)
- CDC25B (cell division cycle 25B)
- CALCRL (calcitonin receptor like receptor)
- ITGB2 (integrin subunit beta 2)
- ADSS2 (adenylosuccinate synthase 2)
- GTSE1 (G2 and S-phase expressed 1)
- ALPK1 (alpha kinase 1)
- TMEM156 (transmembrane protein 156)
- MELK (maternal embryonic leucine zipper kinase)
- MYO1F (myosin IF)
- PKLR (pyruvate kinase L/R)
- ITPKC (inositol-trisphosphate 3-kinase C)
- BAP1 (BRCA1 associated deubiquitinase 1)
- GOSR2 (golgi SNAP receptor complex member 2)
- CDC45 (cell division cycle 45)
- COL11A1 (collagen type XI alpha 1 chain)
- ASMTL (acetylserotonin O-methyltransferase like)
- ACAT2 (acetyl-CoA acetyltransferase 2)
- ANO2 (anoctamin 2)
- SLC27A3 (solute carrier family 27 member 3)
- DR1 (down-regulator of transcription 1)
- GRM1 (glutamate metabotropic receptor 1)
- LYRM1 (LYR motif containing 1)
- CDC40 (cell division cycle 40)
- CCHCR1 (coiled-coil alpha-helical rod protein 1)
- CBFA2T2 (CBFA2/RUNX1 partner transcriptional co-repressor 2)
- DKK3 (dickkopf Wnt signaling pathway inhibitor 3)
- KCNK7 (potassium two pore domain channel subfamily K member 7)
- KPNA6 (karyopherin subunit alpha 6)
- CSF2RA (colony stimulating factor 2 receptor subunit alpha)
- ITCH (itchy E3 ubiquitin protein ligase)

Down-regulated or lower (103):
AARSD1 AASDHPPT ACTR5 ADAM28 ADGRB3 AKT1 ALG12 ALX3 AMIGO2 AMMECR1 ANGPT2 ANXA2P2 ARHGAP25 ARID1A ARID3B ASMT ATF1 ATP2A3 ATP6V0C ATP9A AURKA BAD BAIAP3 BCKDK BCL10
BCL2L10 BCR BEND5 BHLHE40 BMAL1 CAMSAP1 CCND1 CCR4 CDC14A CLCNKB CLINT1 CNDP2 CNTN5 CPS1-IT1 CROCCP3 CYP1A1 DAXX DLEC1 DPYSL4 DTL EIF4ENIF1 EIF4G1 ELAVL1 ERVMER34-1 FBXO11
FCER2 FOXD2 GPR161 GRIN1 GTPBP10 IFT81 IGF2R IGFALS IL17RC IL27RA IL4R ILF3 ILK KIF2C LOC145678 MAP2K5 MPP3 MTCL1 MYBL2 NPRL2 NRAS POLR1HASP PPP1R13B PRR5 PRSS23
PYGL S100A13 SDHB SH3BP5 SLC5A6 SNHG20 SPAG7 TRAM2 TRAPPC6A UFM1 ULK2 YME1L1 ZNF787 ZNF79 ZNF839 ZNF93 ZNHIT1 ZNHIT2 ZNHIT3 ZNHIT6 ZNRF4 ZP2 ZPBP ZRSR2 ZSCAN12
ZSCAN16 ZYX ZZEF1
